# KEL

Organism: Homo sapiens
Source: Enrichr library LINCS L1000 CRISPR KO Consensus Sigs
Set type: genes differentially expressed after knockdown, knockout, mutation or overexpression of the named gene
Resource: https://maayanlab.cloud/sigcom-lincs/#/Download

Up-regulated or higher (249):
SPRR1A, TMEM158, SAA4, SPRR1B, CYP2C18, SLURP1, PPP1R3C, DES, EIF1AY, PCOLCE, TYRP1, PLAC8, CRP, MTUS1, CALB2, TYMS, F2R, FBLN1, COL6A2, MARCKS, OXA1L, ALB, GGA1, CYP2C9, UGT2B28,
FABP1, ZNF552, CSRP3, S100A9, GNAI1, ACAT2, APOB, EMID1, COQ8A, ZNF528, APOA2, IGFBP1, HPGD, SCD5, CNR1, NAMPT, MMP11, TIMP3, SPINK1, HSD17B2, PSMC3, PI3, TXLNA, UGT2B15, CA12,
MARCKSL1, EEF1A2, SRPX, GTPBP3, LOXL1, TFPI, VWF, STAP2, WTAP, MTCL1, DYNLT1, ZEB1, PMEL, DDX3Y, GNG11, LYVE1, DCT, AHSG, CLTB, CLEC2B, REV3L, TSPAN9, SLC39A14, BRCA1, SLC35G2,
C1S, ACSL5, CHAC1, SVEP1, HDHD5, TCTN2, PLS3, ATP1A1, CD99, RRP12, ITPR3, TCP1, AFP, S100A8, HLA-F, MYL1, TTN, ANPEP, IGF2BP3, PDGFRA, MAPK6, ATP1B3, RELN, SLN, SERPINB2,
FABP5, HDAC1, ARNT2, MYBPC1, LPL, GBE1, DSC3, PRELID3B, HS2ST1, PTCH1, MYH2, SPRR2B, LMO2, SAMM50, ADH1B, GPC3, DMD, KLHL41, TSPAN4, HEBP2, S100A7, PSAT1, LGALS4, F2RL1, NDUFB4,
SERPING1, DBN1, HBB, RPS4Y1, TMEM45A, GABRP, PMP22, FOXF2, FCGBP, VTN, SERPIND1, TFF3, PRKD3, DUSP1, SPINK5, CALML3, KRT15, CHST7, KRT6B, FGG, CDCA4, SLCO4A1, EMP1, USP13, PERP,
TGFBR2, GNG12, TPM3, LBP, APOA1, AKR1B10, FHL1, SPRR3, SPRY1, PSG5, CLCA4, MGLL, EPS8, ALDH1A2, AKAP8, KDM5D, ENO1, GABRE, MUC2, ANGPT2, FSTL1, TNNI1, KRT5, CENPM, TP63,
OPHN1, TGM3, LEF1, MET, SDC2, AKR1C3, APOC3, HEY1, ALDOA, CKM, PAX6, MT3, MYL2, GREM2, CLCA1, HABP2, PKP1, MEFV, LAMC1, CAV1, OXTR, ABCB1, AKR1C1, PSMD4, FADS3,
DCHS1, RTN2, SCG2, NID1, BEX3, LOX, CEACAM7, ECM1, NT5DC2, TTLL12, SLC7A1, FGFR3, LAMA4, CXCL12, HLA-C, MSX1, MEP1A, DEFA5, UGT2B17, MT1M, MMRN1, SPINK4, VAMP5, NRN1, SPC25,
IL1R2, MOXD1, ITIH2, HIP1R, SHOX2, BEX1, CXADR, CRCT1, DDX21, FABP4, AURKB, LY6D, CCL19, CXCL14, MYOT, GAPDH, DLC1, TTR, ITGA6, TFDP1, HLA-B, SPON2, HMGA1, ASPH

Down-regulated or lower (241):
AAMDC, ABAT, ACAN, ACP5, ADA2, ADD3, AFF1, ALAD, ALCAM, ALDH5A1, ALDH7A1, ALOX5AP, AMIGO2, AMPD3, ANO1, ANOS1, AQP1, ARFGEF1, ARHGEF3, ARMCX1, ARMCX2, AUTS2, AVPI1, AZU1, BANK1,
BAZ2B, BBC3, BDH2, BHLHE41, BIK, BMP4, BPGM, BPHL, BSPRY, BTG2, CADM1, CASP10, CCL18, CCR2, CD4, CD86, CD9, CDC37L1, CDH1, CDIPT, CFB, CLDN3, CLEC11A, CLEC4A, CLMN,
COBL, COG5, COG7, CPM, CREB3L2, CRIP1, CRYBG3, CSAD, CST7, CTBP2, CTSS, CUEDC1, CXCL13, CYBB, CYP1B1, DENND4C, DEPTOR, DIXDC1, DMXL1, DNAJB1, DNAJB2, DNAJB9, DNAJC12, DNTT, DSTYK,
DTX4, EDNRA, EGR1, ELMO1, ENC1, ENPP1, EPCAM, ERMP1, FBP1, FCGR2B, FECH, FGL2, FIS1, FLRT3, FOSB, FOXC1, FRMD4B, GAB2, GALNT3, GALNT6, GCA, GLIPR1, GNPTAB, GPR183, GPRC5A,
HERC1, HLA-DQA1, HS3ST2, HSD17B12, ID4, IDH1, IFI6, IGLL1, IL2RG, INHBA, IRS2, ITGAV, JAK2, KIF3A, KIF5C, KLHL24, KRT7, LAMC2, LAMP3, LBH, LCN2, LIPT1, LITAF, LMCD1, LTA4H,
MAGED1, MAP7, METRN, MICAL2, MNDA, MPHOSPH8, MPO, MRS2, MSMB, MYCL, MYCN, MYOF, NCDN, NCF2, NDNF, NEFH, NFAT5, NFATC3, NFE2, NFIB, NLRP2, NME5, NPIPB3, NPR3, NPTXR,
NR3C1, NR4A2, NUDT4, OLR1, OPTN, OSBPL1A, OTULINL, PAAF1, PAK1, PALLD, PBX3, PEG10, PICALM, PIM2, PLAAT3, PLAAT4, PMEPA1, PNMA8A, PON2, PPP1R9A, PRPF4, PTK2, PTPRD, QKI, RAB11FIP1,
RAB5B, RABGAP1L, RAP1GAP2, RCBTB2, RHOB, RNF125, RNF144A, RNF167, RRAGA, RSF1, RTN1, SAMHD1, SC5D, SCNN1A, SERINC5, SERPINH1, SERPINI1, SFRP4, SFTPB, SGPL1, SH3YL1, SHTN1, SIDT2, SIGLEC15, SIX1,
SLC29A3, SLC34A2, SLC38A6, SLC44A4, SLC48A1, SOBP, SORL1, SPINT2, SSBP2, SSR3, STK26, SULF1, SULT1C2, SYT1, TACSTD2, TAPBP, TARP, TCAF1, TENT5C, TGM2, THBS2, TMEM135, TMEM47, TMT1A, TNFAIP3,
TNFSF10, TSC22D1, TSPAN31, TXNL1, UBFD1, UGCG, VAMP8, VPS4B, WASHC4, WDR7, YWHAH, ZBED2, ZKSCAN1, ZNF331, ZNF430, ZNF652
